BLNK
Homo sapiens, Harmonizome dataset LINCS L1000 CMAP CRISPR Knockout Consensus Signatures

B-cell linker. This gene encodes a cytoplasmic linker or adaptor protein that plays a critical role in B cell development. This protein bridges B cell receptor-associated kinase activation with downstream signaling pathways, thereby affecting various biological functions. The phosphorylation of five tyrosine residues is necessary for this protein to nucleate distinct signaling effectors following B cell receptor activation. Mutations in this gene cause hypoglobulinemia and absent B cells, a disease in which the pro- to pre-B-cell transition is developmentally blocked. Deficiency in this protein has also been shown in some cases of pre-B acute lymphoblastic leukemia. Alternatively spliced transcript variants have been found for this gene. [provided by RefSeq, May 2012] (NCBI Entrez Gene Database, 29760)

Link: https://ncbi.nlm.nih.gov/gene/29760
Set type: gene perturbation
Association: gene-gene associations by differential expression of gene A following perturbation of gene B
Measurement: gene expression by L1000 assay

Increased expression (250):
IFI27, CCND1, FXYD3, TM4SF1, KRT6A, KRT5, SFN, PI3, S100P, SLPI, SPRR1B, KRT14, FIS1, SPARCL1, HOPX, S100A2, AQP3, TYRP1, S100A7, KRT17, LAMP3, COPS7A, SERPINB5, KLK10, ID4,
PEG3, ANXA3, S100A9, AKR1B10, FGFBP1, RNASE1, KRT1, NFIB, BCHE, NRN1, KRT6B, FABP7, PDLIM2, CD93, CD59, NSG1, KIFAP3, LAMC2, FABP5, GPM6B, BEX3, SRPX, IMPDH2, CLEC11A, GGH,
SPINK5, HBB, AGR2, ID3, TRIM29, BHLHE41, ARID4A, DSG1, NUDT9, LYPD3, ZIC1, DLK1, F8, MRPS16, FGFR3, PON2, JCHAIN, TARP, GNAS, ANXA6, FKBP11, MAGED1, ELK3, FOLR1, LY6D,
PLGRKT, CCL15, ADH5, ID1, LAMA2, KLK5, EFNB2, APOLD1, MLF1, SPRR1A, MSRB2, CLCA2, SOSTDC1, RPL36, RPS6KA2, TNNC1, C7, VWF, MALL, CDH5, SPARC, EGR3, STEAP1, ATXN1, CTSK,
DSG3, CLTB, TCTN1, KRT16, RNF144A, ADAMTS1, KLF5, NEDD9, ITM2A, TMEM45A, STOM, FXYD6, BDH2, S100A14, CLIC5, LDB2, LORICRIN, TACSTD2, CXCL6, FGF13, POPDC3, QPRT, SMPX, RAB38, PMS2P3,
SPRR2B, PLK1, ARPC1A, TNFSF10, PALMD, PADI2, UQCRC1, MGLL, S100A8, GREB1, MMP1, CYTL1, RCAN1, SCEL, ADAT1, PKP1, KLF10, DRC9, FOSB, JPT1, SH3BGR, MOXD1, C1orf115, THYN1, EDNRB,
MARCKS, CXCL5, CAV1, LTF, PODXL, KLK8, CSTA, TEAD4, IL13RA2, SOX17, AGTR1, PRKCQ, AMACR, WWTR1, RBKS, GSTZ1, SCGB2A2, ECI2, POLR2L, TIMM17B, ERG, GPR171, GPM6A, RPS26, GYG1,
CHODL, RETREG3, ALOX5AP, CYP4B1, CH25H, GABARAPL2, MXRA7, RPS5, KLHL41, LAPTM4B, MPZL2, CFLAR, SCGB2A1, IFITM1, LAMC1, CADPS2, PTPRN2, SFTPD, ANKRD13C-DT, MEIS1, H1-10, SLC12A2, CEBPA, DIO2, DUSP7,
HEY1, BTN3A2, MMP7, HIGD1A, LGALSL, ISLR, DDX11, MSLN, TCIM, SYCP2, BIRC3, KRT2, NAP1L2, GSTA4, ERGIC3, PCDH17, DUSP22, C1QA, PDE2A, HECA, HPF1, EDNRA, CD320, STK17A, AUTS2,
STAB1, ZSCAN31, HSD17B8, COX7A1, CTSG, PRR5L, TSPAN8, PRMT1, LANCL1, PMS2P5, ROBO1, HSPA8, RAB22A, REEP1, VIM, TNFAIP3, CSTB, BMAL2, UQCRC2, IVL, TEK, CXCL12, SELL, MAP4K4, ARPC1B

Decreased expression (250):
SLC38A1, CHIC2, BMP4, PTK2, CNPY3, HS2ST1, S100A4, MBOAT7, CYP1B1, KRT19, CD55, ADM, PLOD2, PCP4, CA12, CHI3L1, SLCO4A1, LYZ, PLAAT3, BTF3P11, SDC4, ANPEP, FTH1, TMEM176B, ALOX5,
G0S2, TXLNA, MYRF, CEMIP, PGGHG, TFRC, SLC6A8, TCL1A, PAX5, THBS2, MAP7, VEGFA, MXRA5, CD52, SDC2, CBX6, ANGPTL4, POSTN, GABRE, LGALS2, GLA, EPS8, FADS3, TFPI2, VTCN1,
ERBB3, CCDC86, IGFBP5, DEPTOR, PPP1R1A, SCD, CCL2, ARNT2, SULF1, PLIN2, HK2, TMEM158, RNH1, SLC12A8, SKIC2, LRP8, CXCL8, NVL, SNX13, SLC4A2, EXT1, CIAO3, VNN1, SC5D, UCP2,
VPREB3, OSBPL10, SLC35D1, CD1B, ARPP19, CRLF1, FBP1, IPO13, STC1, GBP2, PTGS2, CD79B, INHBA, SPOCK1, TIMM22, PLAAT4, H2AZ2, ACKR3, TM7SF2, CBFA2T3, LOXL1, WASF1, CYP26A1, NPEPL1, CTSA,
CTBP2, RNF128, PTGER3, PFKP, COMP, MYC, CD40, DKFZP586I1420, SYNE3, AGAP1, ZDHHC6, PHIP, TRIM13, PGRMC2, PROM1, GLUL, MED13, NPM3, C4BPB, DUOX2, F5, CDKN2C, HLA-DQA1, CTSZ, ATP1B1,
SHC1, CD1E, L1CAM, RTN4, LITAF, SLC5A6, RRS1, CDH16, ABCD3, BEX1, REG1A, ANGPT1, CHST2, HSPA1A, ZDHHC17, SPINK1, UXT, ATP2A3, PTP4A2, LYN, ST3GAL1, AZGP1, DHDDS, TBC1D9, SLC2A6,
TSEN34, LXN, INSIG1, LGALS4, ANXA10, SLC14A1, EML3, ARHGEF4, LOX, HHEX, DHRS2, HSPA6, NFE2L3, SIX2, DHRS3, SLC3A1, MAN1A1, SLC20A1, TPD52L1, KLHDC2, F3, ZHX2, VCAM1, PIK3IP1, IRAG2,
KCTD14, HOMER2, EIF5A, ORC1, BTK, SLC38A2, HOXC10, GNG11, DERL1, HPCAL1, CCN3, SOD2, FBN2, TLN1, DSCC1, MMP2, CHAC1, HOXD1, ATP13A3, ETFB, KLHDC3, FXYD2, HACD3, DPP4, PRKACB,
GPNMB, AGT, OAT, SLC52A2, ARHGEF28, SFRP4, TRIB3, NDRG1, GALNT12, RBCK1, LY6E, PIP, STC2, PTK7, MXRA8, SEPTIN2, ABCC3, GPC1, CERS2, NTRK1, BARX1, SLC4A3, TNPO2, SPP1, FRS2,
BUB1B, APLP2, PHACTR2, PPFIBP2, HOXC6, CALB2, FKBP4, MGAT4B, EVI2A, TMC6, SLC29A1, SLC7A7, RARRES2, USP3, SCARB1, OFD1, LHFPL2, MAPK8IP3, CILP, CHPF, TMEM165, LEPROTL1, BHMT, RTN3, LGALS8
